QX 314
Homo sapiens, Harmonizome dataset DeepCoverMOA Drug Mechanisms of Action

Link: https://pubchem.ncbi.nlm.nih.gov/compound/3925
Set type: drug perturbation
Association: gene-small molecule associations by differential expression of gene following small molecule perturbation
Measurement: protein expression by mass spectrometry

High expression (100):
CUBN, THAP9, LYPD3, SH3RF2, NR1D2, SNED1, STON2, SLC41A3, GALNT5, PTGS1, SPPL3, CA8, KMT2B, TP73, TFAP2E, ABITRAM, ZFPM1, DMD, ZNF169, ADGRV1, REV3L, TSPAN4, NFIB, GATD1, ALKBH5,
R3HDM2, FBXO33, PAG1, DENND2B, ZNF692, PPP1R26, HIPK3, ZNF28, USP19, CCSAP, RALGAPA2, AP1S2, STARD13, HSP90AA4P, MOCS2, TRAF3, TIPE1, PPP2CA, ZNF558, PUM2, TESK1, ST6GALNAC4, FAM241B, TNK2, CENPK,
GDPGP1, LEPROTL1, RUFY2, STK35, ESAM, LINGO1, ZNF174, FMNL1, TRIM29, KIF3A, KCNAB2, ZFTRAF1, ETV6, ZNF276, ENTPD4, IFT52, ZNF581, ZNF724, UBE2B, LUC7L2, DCAF5, HSBP1, MNX1, ZNF608, TBC1D16,
MEST, REX1BD, SLC25A33, POLR2K, PARP8, ATXN7L3B, KLF3, CCDC112, NUBP1, AP5B1, CBARP, MICOS10, TMEM237, TRPM7, METTL9, SETD3, XRCC5, EIF2B4, VIM, CEP152, IL17RD, MCUB, FBXO17, GPR161, PIWIL2

Low expression (100):
- ACTBL2 (actin beta like 2)
- MEGF9 (multiple EGF like domains 9)
- WHR1 (winged helix repair factor 1)
- KLHL23 (kelch like family member 23)
- SS18L1 (SS18L1 subunit of BAF chromatin remodeling complex)
- DNAH6 (dynein axonemal heavy chain 6)
- LINS1 (lines homolog 1)
- ZBED8 (zinc finger BED-type containing 8)
- EGFL7 (EGF like domain multiple 7)
- SGSM1 (small G protein signaling modulator 1)
- UTP14C (UTP14C small subunit processome component)
- NOL3 (nucleolar protein 3)
- SPHK2 (sphingosine kinase 2)
- ATL1 (atlastin GTPase 1)
- SLC25A20 (solute carrier family 25 member 20)
- CSTPP1 (centriolar satellite-associated tubulin polyglutamylase complex regulator 1)
- YAE1 (YAE1 maturation factor of ABCE1)
- TBC1D13 (TBC1 domain family member 13)
- CCNF (cyclin F)
- NOS1 (nitric oxide synthase 1)
- TULP4 (TUB like protein 4)
- ADCK5 (aarF domain containing kinase 5)
- MEX3A (mex-3 RNA binding family member A)
- AKNA (AT-hook transcription factor)
- PCNX1 (pecanex 1)
- NPNT (nephronectin)
- ADAP2 (ArfGAP with dual PH domains 2)
- FGB (fibrinogen beta chain)
- ALG12 (ALG12 alpha-1,6-mannosyltransferase)
- MSMO1 (methylsterol monooxygenase 1)
- ANTXR2 (ANTXR cell adhesion molecule 2)
- MT1F (metallothionein 1F)
- HIVEP2 (HIVEP zinc finger 2)
- PPP4R4 (protein phosphatase 4 regulatory subunit 4)
- TSR2 (TSR2 ribosome maturation factor)
- ASB8 (ankyrin repeat and SOCS box containing 8)
- KDM6B (lysine demethylase 6B)
- PTMS (parathymosin)
- TIMP3 (TIMP metallopeptidase inhibitor 3)
- SPPL2A (signal peptide peptidase like 2A)
- MLLT6 (MLLT6, PHD finger containing)
- QTGAL (queuosine-tRNA galactosyltransferase)
- NLRC3 (NLR family CARD domain containing 3)
- LCMT2 (leucine carboxyl methyltransferase 2)
- RBAK (RB associated KRAB zinc finger)
- ZC3H14 (zinc finger CCCH-type containing 14)
- FANCL (FA complementation group L)
- TRAPPC6A (trafficking protein particle complex subunit 6A)
- ACD (ACD shelterin complex subunit and telomerase recruitment factor)
- IFT22 (intraflagellar transport 22)
- SLC44A2 (solute carrier family 44 member 2 (CTL2 blood group))
- DHTKD1 (dehydrogenase E1 and transketolase domain containing 1)
- FN1 (fibronectin 1)
- PMFBP1 (polyamine modulated factor 1 binding protein 1)
- SLC45A1 (solute carrier family 45 member 1)
- SYNE4 (spectrin repeat containing nuclear envelope family member 4)
- MYT1L (myelin transcription factor 1 like)
- CCDC150 (coiled-coil domain containing 150)
- ANKRD13C (ankyrin repeat domain 13C)
- SP140L (SP140 like nuclear body protein)
- ABHD17B (abhydrolase domain containing 17B, depalmitoylase)
- GEMIN7 (gem nuclear organelle associated protein 7)
- FKBPL (FKBP prolyl isomerase like)
- EID2 (EP300 interacting inhibitor of differentiation 2)
- SRD5A3 (steroid 5 alpha-reductase 3)
- TMEM135 (transmembrane protein 135)
- SKIL (SKI like proto-oncogene)
- SRF (serum response factor)
- CSGALNACT2 (chondroitin sulfate N-acetylgalactosaminyltransferase 2)
- NADSYN1 (NAD synthetase 1)
- CASZ1 (castor zinc finger 1)
- GON7 (GON7 subunit of KEOPS complex)
- ZNF780A (zinc finger protein 780A)
- TFCP2L1 (transcription factor CP2 like 1)
- DENND5A (DENN domain containing 5A)
- F13A1 (coagulation factor XIII A chain)
- ATP8B2 (ATPase phospholipid transporting 8B2)
- PCGF1 (polycomb group ring finger 1)
- SELENOM (selenoprotein M)
- OTC (ornithine transcarbamylase)
- PLEKHH1 (pleckstrin homology, MyTH4 and FERM domain containing H1)
- USH2A (usherin)
- BTN2A1 (butyrophilin subfamily 2 member A1)
- DDX60L (DExD/H-box 60 like)
- B3GALNT1 (beta-1,3-N-acetylgalactosaminyltransferase 1 (Globoside blood group))
- AAMDC (adipogenesis associated Mth938 domain containing)
- C2orf42 (chromosome 2 open reading frame 42)
- APOBEC3B (apolipoprotein B mRNA editing enzyme catalytic subunit 3B)
- HECA (HECA ribonucleoprotein granule regulator)
- ARMC7 (armadillo repeat containing 7)
- SYNPO (synaptopodin)
- HSPA14 (heat shock protein family A (Hsp70) member 14)
- ATG4A (autophagy related 4A cysteine peptidase)
- DYNLT3 (dynein light chain Tctex-type 3)
- ABLIM2 (actin binding LIM protein family member 2)
- CMC2 (C-X9-C motif containing 2)
- MDK (midkine)
- FBXO34 (F-box protein 34)
- ABHD2 (abhydrolase domain containing 2, acylglycerol lipase)
- ELAC1 (elaC ribonuclease Z 1)
